Organism: Mus musculus
Source: Enrichr library SysMyo Muscle Gene Sets
Set type: genes differentially expressed in disease samples or models against controls
Resource: http://sys-myo.rhcloud.com/

Down-regulated or lower (125):
2610008E11Rik 9230114K14Rik A430046D13Rik Aasdhppt Abhd17c Acss1 Actr6 Adamtsl4 Agtpbp1 Ahsg Aifm2 Akt2 Aldh5a1 Aldh6a1 Asb11 Asb15 Basp1 Bbip1 BC030336 Bckdhb Blcap C1qtnf7 Card19 Cenpq Cep128
Ces1d Chi3l1 Chtf8 Cnksr3 Cobll1 Corin Cwf19l2 Cyfip2 Cyp4b1 Dguok Dhodh Dleu2 Dsc2 Dsg2 Ednra Eif1 Epha4 Ephx2 Etfa Fam229b Fitm2 Fundc2 Fxn Gca Gpcpd1
Grb10 Herpud1 Hhatl Idh1 Il10ra Irf2bp2 Kbtbd7 Kcnd2 Kcnv2 Kdm6a Klf15 Larp6 Lrtm1 Lsm14b Lysmd3 Maob Mark1 Me3 Mid1ip1 Mlf1 Mme Morn2 Mylk4 Nadk2 Nek4
Nipal3 Nnt Npc1 Nthl1 Nudt7 Pcx Pex12 Phb1 Plac8 Plscr2 Plxnb1 Pnkp Polr1has Ppip5k2 Pygb Rab12 Rbm27 Retreg1 Rhobtb1 Rida Ryr2 Sbk1 Selenbp1 Selenos Shld1
Siae Slc15a4 Slco3a1 Stk39 Syde2 Taf4 Tcaim Tceanc Tfpi Tmem106b Tmem135 Tmem170b Tmem38a Tmem87b Tor1aip1 Unc45b Usp45 Vldlr Xist Yipf7 Zcchc7 Zfp383 Zfp449 Zfp931 Zfyve21

Set: MGS1298 Murine heart left ventricle CD1 congestive heart failure model v WT GSE17478
Study: GSE17478
